AA-69-TD29_1uM
Homo sapiens, Harmonizome dataset NIBR DRUG-seq U2OS MoA Box Gene Expression Profiles

Dose=1uM, N-[6-methyl-5-[5-morpholin-4-yl-6-(oxan-4-yloxy)pyridin-3-yl]pyridin-3-yl]-3-(trifluoromethyl)benzamide targeting BRAF, RAF1 (Novartis, 90408826)

Link: https://pubchem.ncbi.nlm.nih.gov/compound/90408826
Set type: drug perturbation
Association: gene-drug perturbation associations by differential expression of gene following drug perturbation
Measurement: gene expression by RNA-seq

Increased expression (18):
- HSPB1 (heat shock protein family B (small) member 1)
- BLVRB (biliverdin reductase B)
- RPLP1 (ribosomal protein lateral stalk subunit P1)
- RNF223 (ring finger protein 223)
- C19orf33 (chromosome 19 open reading frame 33)
- CDC20 (cell division cycle 20)
- RPS27 (ribosomal protein S27)
- GPS1 (G protein pathway suppressor 1)
- ECI1 (enoyl-CoA delta isomerase 1)
- FSCN1 (fascin actin-bundling protein 1)
- OPTN (optineurin)
- MVP (major vault protein)
- CXCL14 (C-X-C motif chemokine ligand 14)
- SSR4 (signal sequence receptor subunit 4)
- EIF3G (eukaryotic translation initiation factor 3 subunit G)
- MDK (midkine)
- TCF25 (TCF25 ribosome quality control complex subunit)
- TUBB4B (tubulin beta 4B class IVb)

Decreased expression (6):
- ZNRF1 (zinc and ring finger 1)
- RPL32 (ribosomal protein L32)
- RPL27 (ribosomal protein L27)
- MRPS9 (mitochondrial ribosomal protein S9)
- RPS23 (ribosomal protein S23)
- CAPN2 (calpain 2)
